# ESRRA knockdown 96h MCF7

Organism: Homo sapiens
Source: Enrichr library L1000 Kinase and GPCR Perturbations
Set type: genes differentially expressed after knockdown, knockout, mutation or overexpression of the named gene
Resource: https://clue.io/

Up-regulated or higher (300):
ABCB9, ADAM30, ADAMTS6, ADCY10, ADCY9, ADM2, AKIRIN2-AS1, ALLC, AMACR, AMBRA1, AMELX, AP4E1, APOL5, ARFGEF2, ARHGAP28, ARL4D, ARPIN, ASB4, ASCL3, ASIC3, ATOH1, ATXN2L, B3GALT5, BET1L, BMP8A,
BPNT1, BTRC, CAPN10, CCDC144A, CCDC70, CCDC82, CCT8L2, CDON, CETN1, CHRNA4, CHRNB4, CHST8, CNOT4, CNPY4, COX6C, CRHR2, CRYGB, CTAGE1, CTAGE11P, CWC25, CYLC2, DCC, DGKQ, DLGAP1, DNAAF8,
DNAH17, DRD3, DRD5, DSTYK, EDA2R, EFNA2, ELK4, EML2, ENTREP2, EPHA5, ESRRB, ETV2, ETV3, EXTL3, FAM110D, FAM182B, FBXW10B, FCGR1A, FKRP, FLJ11292, FLJ20712, FN3K, FOXB1, FOXC2, FOXD3,
FOXH1, FSCN2, FSTL4, FTL, GABPA, GABRB2, GABRG3, GAD2, GAK, GALNT8, GCM1, GK2, GLP2R, GM2A, GOLGA6A, GOLGA8G, GPATCH4, GPR135, GPR173, GPR85, GRID2, GRIK3, GRIN2D, GSG1, GTPBP10,
GUCY2F, HAND2, HGC6.3, HIC1, HIPK3, HLA-DRB4, HNRNPA2B1, HR44, HRH2, HSD17B14, IDH1, IFNA16, IFNA2, IFNA8, IL26, IMPG2, INHA, INSL6, IRGC, JPH2, KCNK7, KCNQ1, KCNV1, KCNV2, KDM4A,
KLHL11, KLHL4, KNL1, KRT19P2, KRT35, LAMTOR2, LGALS13, LILRA5, LINC00328, LINC01587, LINC01711, LLPH, LOC100127886, LOC1720, LRIT1, LTB4R2, LUZP4, LZTR1, MAGEC3, MAML3, MAPK8IP2, MAST2, MBD2, MBTPS2, MC5R,
MCM3AP, MED25, MIER2, MLLT10, MLN, MTMR12, MYO15B, MYO7B, NAG18, NAGLU, NCAM1, NFATC4, NOX3, NPBWR2, NPVF, NR2F6, NR5A1, NR5A2, NTN3, NUCB1, OCRL, OMP, OPRD1, OR10C1, OR10H2,
OR10J1, OR11A1, OR2J2, OR2J3, OR2W1, OR3A1, OR7A17, OR7E24, OR7E87P, P2RX2, P2RY4, PABPC1, PAGE1, PAPOLB, PCDHA6, PCDHGB6, PCDHGC3, PDC, PDE6G, PDIA2, PFKFB2, PGK2, PHLDA3, PIK3R4, PIWIL2,
PLEKHH3, PLSCR2, PMFBP1, POLR2A, POU6F2, PPEF2, PPIL6, PPP1R37, PPY, PPY2P, PRO2964, PRPS1L1, PSG1, PSG2, PSG3, PSMD9, PTH, PURG, RAB1A, RAB35, RAB40A, RAG2, RAVER2, RBM12B-AS1, RBMXL2,
RBMY2FP, RCVRN, RFPL3S, RGS6, RIMS1, RIMS2, RNF17, RPS2P45, RS1, SACK1E, SCN11A, SIGLEC8, SIK2, SLC11A1, SLC13A1, SLC22A14, SLC25A6, SLC28A2, SLC39A9, SLC4A10, SLIT3, SMAD5-AS1, SMG7-AS1, SOX14, SOX30,
SP1, SP3P, SPHK2, SPMAP2, SSX7, ST8SIA2, STK16, STRN4, SYMPK, SYNGR1, TAAR2, TAB1, TAS2R13, TAS2R8, TBX4, TECTA, TEF, TEX13A, TEX15, TIAM2, TLL2, TNFSF11, TNP2, TRIM17, TRIM3,
TRIO, TRMT44, TRPC5, TSBP1, TSKS, TULP1, TULP2, TWF1, UBC, UBQLN3, USP29, VAMP5, VIP, WAPL, WIZ, ZC3H7B, ZNF154, ZNF235, ZNF287, ZNF355P, ZNF460, ZNF549, ZNF710, ZNF787, ZXDB

Down-regulated or lower (300):
IL25, KCNA4, CFAP46, MYOD1, DLX4, APBA1, CNGB1, SF1, ULK4, CMKLR2, SLF2, CASS4, SLC19A4P, ACTN3, PRSS53, IL1RAPL2, BZW2, H2BC13, MT4, TNR, SCAND2P, LCOR, KIF20B, H2BC15, GRIP2,
PPARA, ERC1, TUBA1C, DDO, DCLK2, CRYBB2P1, SRRM1, SLC22A7, CACNB1, VIPR2, MBP, OR7A10, RTEL1, ANKRD26, TRPC3, DGCR5, MYL11, RPA2, NRL, NABP1, UBOX5, POLG, CEP41, PPIA, C2orf72,
HABP4, MRE11, GRM8, NKX6-1, KLHL29, TBX5, LOC100287483, CLDN9, TRO, POLR3F, PIK3C2G, BTC, LINC01558, VENTXP1, RPL35, SLC16A8, POLR2I, RPS6, ITGB1, DZIP3, PDE1B, TBX6, AMOT, EXOSC1, MYOZ1,
OR2F1, ZFR2, RBP3, EFCAB11, SSH1, KCNA10, ELP6, EBNA1BP2, METTL2B, DOCK5, NSUN3, FGF6, TAAR5, ZNF197, ANKMY1, TNNT3, ALX3, GRM2, HOXB1, ARMCX4, KLF15, PRG4, MYOZ2, GIT2, MYL3,
IFNW1, MYOM1, TAS2R7, UCP3, CCKAR, TADA2A, MAK, PUF60, EFCAB6, TPT1, TRPC2, RPAP2, DUS4L, LOC100127972, FXYD7, MED31, H2BC14, FOXN3-AS2, CYP2U1, PSMC2, MTOR, F11, RBPJL, HCG9, CA5A,
ATP2B3, SCN4A, ZC3H13, NOS1, OR1A1, FLJ21369, FBXO40, ARL15, GDAP2, AVPR1A, HNRNPD, KIR2DS3, SNX17, PYGO1, LRIG2, RPS14, VPS45, SLITRK2, KHDRBS2, CYRIB, RHO, ASB1, HCG4B, TACSTD2, IQCH,
CCDC93, USP49, CKMT2, POLR2J2, PHLDB1, CBY1, SLC17A4, PACC1, PTPRJ, DGCR11, KDM8, GAPDH, KRT9, FGF23, EFR3B, CD5, SCN5A, KIAA0319, SAA4, KRT84, GSN-AS1, GRM1, MKRN3, SAP30BP, KLHL1,
IBA57, MPPED1, HAUS5, OR2H1, ADRA2B, ZSCAN32, ZIC4, GPR12, SDAD1, SNRNP27, MRPS18C, OR1F2P, HUNK, DIO3, NPHP1, DENND6B, BUD31, TLX1, HAP1, MGAT5, TP53BP2, TRDN, B4GALT7, ONECUT1, ID2B,
PAPPA2, KCNIP2, KATNA1, CRYGC, MASP1, LRAT, PDE6B, SUPT7L, NOCT, DCHS2, DLX6, ZNF613, SYNPO2L, RPL10, ALKBH4, LMAN1L, PBOV1, PMS2P4, PTPRS, PPP1R3A, LDB3, INSRR, CCDC30, ACTG1, ANXA2P1,
LPAL2, DNAJC16, WASHC5, RGR, OR1E1, RPL24, HMGB1, SNX13, RFX3, ULBP2, MAP6D1, KLF12, HTR3B, GPR21, MYOC, FAM13C, H2BC12, LOC100294145, MTNR1A, CACNA1S, S100A5, SLC66A1, TBX19, TSPY1, CEACAM3,
CLBA1, ACTR5, SLC1A7, SYN3, AQP7, EXOSC7, DRICH1, ITGB1BP2, OR1G1, ADAM20, TUBA1B, LOC730227, TAF1, NR2C2, RPS3A, OR1F1, RPL3L, MYH6, RNMT, INCENP, CLUL1, PRRG3, NRDE2, GCNT4, CAV3,
PLEKHG3, EEF1B2, TEX13B, LMX1B, BMP3, ANKRD40, H1-6, GPATCH2L, SPR, TRIP11, VCPIP1, PRKAA2, CRHR1, AOC4P, LRRC20, TUBB7P, SYNJ2, GNAT2, LOC100130741, FETUB, DRC11, THPO, ZNF3, TTLL5, KIAA0586
